CPC015 A549 24H-ro 04-6790-10.0
Homo sapiens, Enrichr library LINCS L1000 Chem Pert

Set type: genes differentially expressed after treatment with a drug or compound
Resource: https://clue.io/

Up-regulated or higher (41):
ABI2, ADAM10, AMIGO2, ARL6IP4, ASAP2, ATP5F1D, BEX4, BMP7, CAMSAP1, CASKIN2, CASP10, CCDC85B, CCNC, CD40, CDC14B, CEP68, CHML, CLU, CSNK2A1, CYP2J2, DIMT1, DNTTIP2, DPYD, EDEM2, ENSA,
FBXO11, FPGS, HTR5A, HYOU1, ITPR2, MIA2, NPY, PDE4DIP, PGM1, QTGAL, RBMS1, SLC25A16, STX1A, ZNF862, ZNF91, ZSCAN32

Down-regulated or lower (36):
COMMD4, TMCO1, HNRNPH2, ADRA1A, EIF2B3, NOX4, GNA11, PNLIPRP2, FMO2, FERMT2, IL13RA1, NIPSNAP1, CALU, ZNF586, DMAC2, NPBWR2, IL16, NTRK2, DOCK9, HK1, ESRRG, RFX5, DLEC1, APOOL, IPO7,
CCNB1, SMC4, AP3S2, RARB, UBE3C, PRKCI, CHRNG, ANGPT2, ZNF329, GYS1, CORO1A
